Organism: Homo sapiens
Source: Harmonizome dataset CMAP Signatures of Differentially Expressed Genes for Small Molecules
Set type: small molecule perturbation
Association: gene-small molecule associations by differential expression of gene following small molecule perturbation
Measurement: gene expression by microarray

Increased expression (98):
ADAM22, ADGRE3, ADORA1, ALX4, ARID4B, B3GNT4, CAMK2G, CCN2, CD7, CDH10, CEACAM3, CFHR4, CLEC3B, CNKSR1, CNR2, COL1A1, COMT, CXCL13, CYP2B7P, DCC, DNASE1L3, ELAC2, ENO3, FANCA, FBXL7,
FEZ2, FLOT1, FMOD, FUT7, GAS7, GK, GM2A, GNAZ, GPR27, GPRIN2, GREM2, GSPT1, HAAO, HCG4, HFE, HOXD1, IDS, IFI6, IFIT1, IFNB1, IFNG, IGFBP5, IGKV4-1, IMPG2, INHBA,
IRF4, JHY, KCNC1, KCND3, KCNMB1, KCNN1, KLHL22, LDLR, LRP12, MAOB, MAPK8, MCTP1, MET, MMP16, MOBP, MROH7, MTAP, NPR3, NR4A2, OAS3, OMG, ONECUT2, OXCT2, PCDHB12, PEG3,
PIP, PLCB1, PLK4, PMFBP1, POU4F1, PRB1, PRELID3A, RERE, RFX2, RGS4, RPA4, RPL23AP53, RPL35A, SERPINE1, SFI1, SLC16A5, SRRT, SUGP1, TREX1, TRIM21, VPREB3, WNT16, ZNF702P

Decreased expression (99):
BICRA, TRPM4, THRAP3, CALCOCO1, GALT, TRABD, ABHD14A, TMEM212, SUN2, UNC93B1, MC1R, TUBA3C, CHKB, CUZD1, CDKN2D, NIPAL2, PIK3R2, ZNF282, GNA14, TPK1, HOXC10, IFT70A, FLCN, C1QTNF3, BCL11B,
KLF2, SLIT2, PPM1F, ZFP69B, RIGI, F2R, GNL1, SETD1A, ELMO3, IRF1, INKA2, SNHG3, GNG4, NDE1, DUSP13B, FLJ22184, TBC1D17, KCTD15, EDC4, MAP3K1, CRYBB2P1, POLR1G, SPATA7, CTSF, KRT15,
TCHH, VLDLR, ARHGEF16, NME5, SMPD2, CD79B, SCN1B, RFNG, DENND2B, GAS2, GTF3C5, KIF13A, ATAD5, ZNF227, SAYSD1, RUNDC3B, CRY2, GFPT2, BRINP2, FICD, IFT22, H1-4, HDAC5, KYAT1, CABYR,
AKR1B10, ELOA2, PCDHB3, MED24, KLF11, SPINK5, HOXC5, MTHFD2L, TOLLIP, ACVR2B, SLC3A1, ADAP2, EFNA3, INPP5E, CCDC88C, PHC1, OTUB2, RAB3A, ACTL8, PACS1, MXD3, SNAPC2, IRF2BP1, GRTP1

Gene list: ampicillin-5408
